Compound: butamben
Species: Homo sapiens
Database: DSigDB
Evidence: expression signature from Connectivity Map microarrays

Down in HL60 cells (2):
CYP1B1, RBPMS

Up in HL60 cells (3):
- APP (amyloid beta precursor protein)
- NCKAP1L (NCK associated protein 1 like)
- SLC16A3 (solute carrier family 16 member 3)

Down in PC3 cells (5):
- ADRB2 (adrenoceptor beta 2)
- APP (amyloid beta precursor protein)
- CCN1 (cellular communication network factor 1)
- CYP1B1 (cytochrome P450 family 1 subfamily B member 1)
- SERPINE1 (serpin family E member 1)

Up in PC3 cells (6):
BCL2A1, GRAMD1B, IFI6, IL11, ISG20, PTHLH
